# linc1629 experiment 178

Organism: Mus musculus
Source: LncRNA2Target, expression changes after lncRNA knockdown or overexpression

Genes that go up (266):
A430106F12Rik, Gfra3, Parvb, Zfp830, Vcam1, Bcl3, Ntn1, Tbx20, Olig2, 1700034E13Rik, Slfn2, B630019K06Rik, Ifi211, Skap2, Vps26a, Tktl2, Slc25a15, D430006K04, Alppl2, Ntrk3, Sod2, 3300002I08Rik, Il1rn, Nkx1-2, Ceacam1,
N4bp1, Tafa4, Lap3, N4bp3, 2310015A10Rik, 3110001I22Rik, Niban1, Hpdl, Pramel1, Bcl11a, Tex47, Crmp1, Klc1, Klf12, Ankmy2, Mras, Adamtsl3, Mark1-ps2, Zfp647, Hmces, Gm3805, Cnot7, Slc38a1, Lamtor1, Map1b,
Pusl1, D3Ertd751e, Sox13, Ift70a1, Sub1, Nr5a2, Znrf2, Cip2a, Ark2c, Abitram, Cltb, Sntb2, Uvrag, H1f3, Btbd16, Pak3, Tkt, Ca15, Vps9d1, Opa3, Zfp62, Usp47, Dennd2c, Ikbkb, Srgap3,
Arid5a, Crispld2, Entpd7, Ash2l, Armcx1, Slc10a7, Aifm1, Alx1, Per1, Stpg2, Zfp324, Mageb4, Ric8b, Serpinb1b, Qrfp, Ing4, Trmt10a, Erbb4, Ric8a, Yes1, Peg12, 9030203C11Rik, Il13ra1, Prps2, 5930438M14Rik,
Emx1, Leng1, Igsf21, Itpka, Id1, Zfp64, Eya2, Plin4, Irx1, 4921517D22Rik, Wdr47, Lama1, Fbxo15, Ccdc137, 1700018L02Rik, Nacad, Rasgrf2, Cdx1, Notum, Kng1, Enox1, Rnf150, Sobp, Gbx2, Slc25a36,
Urah, Fgfr4, Ifi203, Ddx51, Rab8a, Chil6, D630045J12Rik, Rmnd5b, Zpr1, Cacul1, Pigb, Mkks, Tial1, Zfp26, Ifit1, Ngdn, Spats1, Spic, Vcpip1, Etv1, Or51f1d, Sco1, Rnf227, Eeig1, Gpm6a,
Hal, Nnmt, Vcan, B230214O09Rik, Sema4b, Bicral, C4bp-ps1, Rabl3, Zmym5, Dpp4, Ccdc82, Spmip9, Slc39a14, Gid8, Mafb, Imp4, Dnaaf1, Idi2, Iigp1, Esam, Tbx10, Spred2, Ifit3b, Ift70b, Spred1,
Gpr137b, Sox9, Trim36, Zfp597, Trem2, Dnajc5g, 2300009A05Rik, Csad, Lratd1, Ntn3, Cpeb3, 4930513O06Rik, Lef1, Slc52a3, Dapp1, Otub1, Polrmt, Ints6, Zkscan8, Kirrel3, Inhbb, Tfeb, Pde6b, Sh3gl2, Mims1,
Smarca4, Pagr1a, Klhl11, Rarg, Crb2, Zfp423, Samd8, Ap5z1, Itgbl1, Cnnm2, Erf, Acap3, Jak3, Kat2b, Ddit3, 2310043M15Rik, Mrpl3, Nrcam, Efnb3, Zfp658, Wdr37, Ifi207, Pou3f2, Ccdc141, Zfp532,
Stmn3, Prpf18, Ttll10, Lrig1, Selp, Nat8l, Syap1, Slc35d3, Nkx6-2, Cyp2f2, E2f2, Zscan20, Il9, Gpc5, 4930465K12Rik, 4930448F12Rik, Zfp189, Zfp740, Gna14, Mtcl3, Mitf, Arpc3, Rbm12b1, Etnk2, En2,
Pradc1, Herc2, Zfp11, B4galnt4, Zhx1, Pitx1, Dedd2, Glod5, Exo1, Sf3b3, Cfap61, Lrrn2, Rbm48, Barhl2, Frat1, Mpc2

Genes that go down (247):
Dhrs3, Abcb4, Nkiras2, Dnmt3l, H2-Q10, Prss8, Kctd12b, Cpm, Tnnt1, Kazn, Loxl2, Gbp2b, Ap3b2, Slc12a2, Nenf, Pde1b, Dcxr, Rnpep, Plac9, Cgn, Marveld2, Wdr86, Zwint, Atp10d, Arl4c,
Trip6, Pkp3, Laptm4b, Tmem37, Rhbg, Mybpc2, Rab19, Cnn2, Fgfbp1, Gmfb, M1ap, Zc3hav1l, Pard6b, Map4, Gstm1, Klf16, Slc75a1, Best2, Septin8, Msra, Edem1, Mmp23, Cth, Zfp185, Lrpap1,
Krt18, Ramp2, Egfl7, Dtd1, Cldn7, Nfs1, Calca, Fam171a1, Ap3s2, Pkp2, Amotl2, Elovl1, Klhdc9, Bcar1, Lama5, Erap1, Rbp4, Tnnc2, Susd4, Lmo7, F11r, Isoc1, Arhgdig, Arhgef16, Ppp4r4,
Aldh5a1, Spats2l, Agpat3, Kdf1, Galnt14, Radil, Kcnk6, Lefty1, Fgd2, Kcnk1, Pigq, Prxl2a, Rnpepl1, Ltb, Unc5b, Pcsk9, Dnajc22, Ell2, Zcchc9, Adgrg1, Ttc39a, Tmem254, Lad1, Fnd3c2, Arhgap22,
Mal2, Hebp2, Dsp, Cgref1, B3gnt5, Kbtbd8, Psmb9, Bcam, 2610524H06Rik, Baz1a, Tmem185a, AI661453, Khk, H6pd, Plekhf2, Ppp1r1a, Plekhg3, Rhog, Slc16a11, Cln6, Map3k15, Pgap4, Isca2, Mid1ip1, Tor2a,
Pex19, Bspry, Rhpn2, Arf3, Fkbp1b, Tap2, Dok2, Eif5a2, Piezo2, Synpo2l, Pls1, Yap1, Fndc5, Echdc2, Gap43, Irf1, Tjp2, Psmb8, Pxdc1, Rilpl2, Tef, Zdhhc2, Ptprz1, Blvra, Sf3b2,
Gbp2, Ap1m2, Pdlim7, Gprc5c, Cidea, Got1, Parp10, Tapbp, Nodal, Slc40a1, Il17rc, Ucma, Mme, Ca4, Cpt2, Psmb10, Cers2, Tmem128, Tnfaip8, Wnt4, Hccs, Fam89a, Krt13, Emb, Susd6,
Tapbpl, Acox3, Rbp7, Tmcc3, Krt8, Tspan9, Krt19, Fam107b, Tmem184a, Gapvd1, Folr1, Entr1, Lrp2, Bcap29, Smpd1, Chst15, Gusb, Nudt19, Lingo3, Col18a1, Rcbtb2, Pitx2, Rnf128, Trim54, Cxcl16,
Masp1, Sil1, Irf6, Vamp8, Shfl, Igsf9, Cldn6, Pdlim3, Senp2, Abhd6, Wwc1, Nudt11, Ift25, Glipr2, Tmem88, Tagln2, Tent5b, Mogat2, Rgp1, Tpm1, Csrp1, Ftl1, Cited1, Ccn1, Psme2,
Pbk, Trpv4, Eprn, Syt13, Cldn9, Pimreg, Carnmt1, Gdpd5, Tgm1, Elf3, Nmi, Prkx, Ftl2-ps, Efr3a, Mboat1, Stx6, Shroom2, Psme1, Igfbp3, Trim67, Stard10, Pla1a
